Gene set: LJP009 PC3 24H-dasatinib-1.11
Species: Homo sapiens
Database: Enrichr library LINCS L1000 Chem Pert
Set type: genes differentially expressed after treatment with a drug or compound
Resource: https://clue.io/

Up-regulated or higher (69):
- SCD (stearoyl-CoA desaturase)
- GCH1 (GTP cyclohydrolase 1)
- EPCAM (epithelial cell adhesion molecule)
- ETV1 (ETS variant transcription factor 1)
- COL9A2 (collagen type IX alpha 2 chain)
- RHOV (ras homolog family member V)
- A2M (alpha-2-macroglobulin)
- TMEM45A (transmembrane protein 45A)
- CPE (carboxypeptidase E)
- AGR2 (anterior gradient 2, protein disulphide isomerase family member)
- PCP4 (Purkinje cell protein 4)
- PERP (p53 apoptosis effector related to PMP22)
- TPD52L1 (TPD52 like 1)
- BEX4 (brain expressed X-linked 4)
- ZNF331 (zinc finger protein 331)
- ATP2A3 (ATPase sarcoplasmic/endoplasmic reticulum Ca2+ transporting 3)
- C5 (complement C5)
- MAP7 (microtubule associated protein 7)
- IRS2 (insulin receptor substrate 2)
- PTGS1 (prostaglandin-endoperoxide synthase 1)
- PROM1 (prominin 1)
- TSPAN8 (tetraspanin 8)
- NRCAM (neuronal cell adhesion molecule)
- TF (transferrin)
- SATB1 (SATB homeobox 1)
- DYNLT3 (dynein light chain Tctex-type 3)
- SCG5 (secretogranin V)
- ASCL1 (achaete-scute family bHLH transcription factor 1)
- SPRY1 (sprouty RTK signaling antagonist 1)
- RGS1 (regulator of G protein signaling 1)
- CEACAM6 (CEA cell adhesion molecule 6)
- GPX2 (glutathione peroxidase 2)
- BEX1 (brain expressed X-linked 1)
- PDLIM1 (PDZ and LIM domain 1)
- CP (ceruloplasmin)
- KRT18 (keratin 18)
- BTBD3 (BTB domain containing 3)
- TXNIP (thioredoxin interacting protein)
- TPD52 (tumor protein D52)
- CYBA (cytochrome b-245 alpha chain)
- IGFBP2 (insulin like growth factor binding protein 2)
- AKR1B10 (aldo-keto reductase family 1 member B10)
- FGB (fibrinogen beta chain)
- SERPINA3 (serpin family A member 3)
- CDC50B (cell division cycle 50 P4-ATPase accessory subunit B)
- MLPH (melanophilin)
- PADI2 (peptidyl arginine deiminase 2)
- CFB (complement factor B)
- DICER1 (dicer 1, ribonuclease III)
- FGG (fibrinogen gamma chain)
- MFAP2 (microfibril associated protein 2)
- RPL37A (ribosomal protein L37a)
- FGL1 (fibrinogen like 1)
- BEX3 (brain expressed X-linked 3)
- FCGBP (Fc gamma binding protein)
- LGALS3BP (galectin 3 binding protein)
- PAN2 (poly(A) specific ribonuclease subunit PAN2)
- TFF1 (trefoil factor 1)
- KRT8 (keratin 8)
- RHOBTB3 (Rho related BTB domain containing 3)
- HSPA2 (heat shock protein family A (Hsp70) member 2)
- OBSL1 (obscurin like cytoskeletal adaptor 1)
- NEFH (neurofilament heavy chain)
- INSR (insulin receptor)
- NR4A2 (nuclear receptor subfamily 4 group A member 2)
- KRT19 (keratin 19)
- PFKL (phosphofructokinase, liver type)
- AOC1 (amine oxidase copper containing 1)
- FGA (fibrinogen alpha chain)

Down-regulated or lower (29):
WDR7, RAD51AP1, TGFBR2, MAPKAPK3, WNT5A, DHRS2, IGFBP3, SMAD3, TRIM2, AMFR, KRT14, KIF20A, CTNNAL1, NUP85, CTSC, CCL18, ANPEP, FOSL1, PPP3CA, ENPP2, HOXC6, ZMYM2, PMM2, MPHOSPH8, JPT1,
EMP3, HMOX1, TBL1XR1, TGFBI
